Organism: Homo sapiens
Source: Harmonizome dataset Tahoe Therapeutics Tahoe 100M Perturbation Atlas
Set type: drug perturbation
Association: gene-drug perturbation associations by differential expression of gene following drug perturbation
Measurement: gene expression by RNA-seq

Increased expression (100):
- LDHA (lactate dehydrogenase A)
- TMSB10 (thymosin beta 10)
- AKAP12 (A-kinase anchoring protein 12)
- PALM2AKAP2 (PALM2 and AKAP2 fusion)
- CD44 (CD44 molecule (IN blood group))
- TRIO (trio Rho guanine nucleotide exchange factor)
- HSP90B1 (heat shock protein 90 beta family member 1)
- POTEF (POTE ankyrin domain family member F)
- ENO1 (enolase 1)
- HSP90AA1 (heat shock protein 90 alpha family class A member 1)
- APLP2 (amyloid beta precursor like protein 2)
- PKM (pyruvate kinase M1/2)
- ITGA2 (integrin subunit alpha 2)
- NAP1L1 (nucleosome assembly protein 1 like 1)
- ERRFI1 (ERBB receptor feedback inhibitor 1)
- ANGPTL4 (angiopoietin like 4)
- MACF1 (microtubule actin crosslinking factor 1)
- MAP1B (microtubule associated protein 1B)
- MT2A (metallothionein 2A)
- NT5E (5'-nucleotidase ecto)
- DTNA (dystrobrevin alpha)
- MSN (moesin)
- SERPINE1 (serpin family E member 1)
- SAMD4A (sterile alpha motif domain containing 4A)
- KCNMA1 (potassium calcium-activated channel subfamily M alpha 1)
- DDX5 (DEAD-box helicase 5)
- SQSTM1 (sequestosome 1)
- DCBLD2 (discoidin, CUB and LCCL domain containing 2)
- MCL1 (MCL1 apoptosis regulator, BCL2 family member)
- SET (SET nuclear proto-oncogene)
- SRRM2 (serine/arginine repetitive matrix 2)
- UGCG (UDP-glucose ceramide glucosyltransferase)
- SDC4 (syndecan 4)
- MAP4K4 (mitogen-activated protein kinase kinase kinase kinase 4)
- EXT1 (exostosin glycosyltransferase 1)
- HIVEP2 (HIVEP zinc finger 2)
- HNRNPA2B1 (heterogeneous nuclear ribonucleoprotein A2/B1)
- CPNE1 (copine 1)
- ZSWIM6 (zinc finger SWIM-type containing 6)
- BIRC3 (baculoviral IAP repeat containing 3)
- ITGA6 (integrin subunit alpha 6)
- CANX (calnexin)
- HSP90AB1 (heat shock protein 90 alpha family class B member 1)
- ABTB2 (ankyrin repeat and BTB domain containing 2)
- HDAC9 (histone deacetylase 9)
- TIMP1 (TIMP metallopeptidase inhibitor 1)
- ASPH (aspartate beta-hydroxylase)
- IGFBP3 (insulin like growth factor binding protein 3)
- AHNAK (AHNAK nucleoprotein)
- AKAP9 (A-kinase anchoring protein 9)
- PLOD2 (procollagen-lysine,2-oxoglutarate 5-dioxygenase 2)
- PCBP2 (poly(rC) binding protein 2)
- RPL23 (ribosomal protein L23)
- FMNL2 (formin like 2)
- UACA (uveal autoantigen with coiled-coil domains and ankyrin repeats)
- LRRFIP1 (LRR binding FLII interacting protein 1)
- YWHAB (tyrosine 3-monooxygenase/tryptophan 5-monooxygenase activation protein beta)
- EGFR (epidermal growth factor receptor)
- SMAD3 (SMAD family member 3)
- LIMA1 (LIM domain and actin binding 1)
- FLNA (filamin A)
- MYH9 (myosin heavy chain 9)
- KTN1 (kinectin 1)
- SH3KBP1 (SH3 domain containing kinase binding protein 1)
- INTS6 (integrator complex subunit 6)
- ASAP2 (ArfGAP with SH3 domain, ankyrin repeat and PH domain 2)
- RPS17 (ribosomal protein S17)
- N4BP2L2 (NEDD4 binding protein 2 like 2)
- CAVIN1 (caveolae associated protein 1)
- TPI1 (triosephosphate isomerase 1)
- DST (dystonin)
- SETD5 (SET domain containing 5)
- MYO10 (myosin X)
- PPP1R15A (protein phosphatase 1 regulatory subunit 15A)
- OGT (O-linked N-acetylglucosamine (GlcNAc) transferase)
- EIF2S2 (eukaryotic translation initiation factor 2 subunit beta)
- SLC38A2 (solute carrier family 38 member 2)
- PTMA (prothymosin alpha)
- VIM (vimentin)
- UTRN (utrophin)
- SPTAN1 (spectrin alpha, non-erythrocytic 1)
- EIF4G2 (eukaryotic translation initiation factor 4 gamma 2)
- GNAS (GNAS complex locus)
- DDX17 (DEAD-box helicase 17)
- SPATS2L (spermatogenesis associated serine rich 2 like)
- ZC3HAV1 (zinc finger CCCH-type containing, antiviral 1)
- DEK (DEK proto-oncogene)
- ANXA2 (annexin A2)
- CALR (calreticulin)
- PRRC2B (proline rich coiled-coil 2B)
- ACTG1 (actin gamma 1)
- P4HA1 (prolyl 4-hydroxylase subunit alpha 1)
- ADAMTS6 (ADAM metallopeptidase with thrombospondin type 1 motif 6)
- ITGA3 (integrin subunit alpha 3)
- CCND1 (cyclin D1)
- KMT2C (lysine methyltransferase 2C)
- RPLP1 (ribosomal protein lateral stalk subunit P1)
- SPOCK1 (SPARC (osteonectin), cwcv and kazal like domains proteoglycan 1)
- FRMD6 (FERM domain containing 6)
- PRSS23 (serine protease 23)

Decreased expression (100):
- ANKRD28 (ankyrin repeat domain 28)
- TOP2A (DNA topoisomerase II alpha)
- TAS2R14 (taste 2 receptor member 14)
- GAPDH (glyceraldehyde-3-phosphate dehydrogenase)
- NF1 (neurofibromin 1)
- AP3B1 (adaptor related protein complex 3 subunit beta 1)
- RBM39 (RNA binding motif protein 39)
- ATM (ATM serine/threonine kinase)
- OSMR (oncostatin M receptor)
- ARL6IP1 (ARL6 interacting reticulophagy regulator 1)
- SMYD3 (SET and MYND domain containing 3)
- PITPNC1 (phosphatidylinositol transfer protein cytoplasmic 1)
- VCL (vinculin)
- ABL1 (ABL proto-oncogene 1, non-receptor tyrosine kinase)
- DLG1 (discs large MAGUK scaffold protein 1)
- MBNL1 (muscleblind like splicing regulator 1)
- IGF2BP3 (insulin like growth factor 2 mRNA binding protein 3)
- PHLDB2 (pleckstrin homology like domain family B member 2)
- HSPA5 (heat shock protein family A (Hsp70) member 5)
- ASPM (assembly factor for spindle microtubules)
- SGO2 (shugoshin 2)
- RAD21 (RAD21 cohesin complex component)
- PIAS1 (protein inhibitor of activated STAT 1)
- NAMPT (nicotinamide phosphoribosyltransferase)
- PUM2 (pumilio RNA binding family member 2)
- TCERG1 (transcription elongation regulator 1)
- CCNB2 (cyclin B2)
- ELL2 (elongation factor for RNA polymerase II 2)
- CENPF (centromere protein F)
- EFNA5 (ephrin A5)
- GPHN (gephyrin)
- ZFAND6 (zinc finger AN1-type containing 6)
- HP1BP3 (heterochromatin protein 1 binding protein 3)
- TPX2 (TPX2 microtubule nucleation factor)
- RPRD1B (regulation of nuclear pre-mRNA domain containing 1B)
- KIF4A (kinesin family member 4A)
- MBD5 (methyl-CpG binding domain protein 5)
- HJURP (Holliday junction recognition protein)
- BRAF (B-Raf proto-oncogene, serine/threonine kinase)
- PHF14 (PHD finger protein 14)
- RAD18 (RAD18 E3 ubiquitin protein ligase)
- TBC1D8 (TBC1 domain family member 8)
- KIAA1328 (KIAA1328)
- NALCN (sodium leak channel, non-selective)
- RSRC1 (arginine and serine rich coiled-coil 1)
- ANO10 (anoctamin 10)
- LMAN1 (lectin, mannose binding 1)
- CTNND1 (catenin delta 1)
- ABI2 (abl interactor 2)
- PSMD5 (proteasome 26S subunit, non-ATPase 5)
- NKTR (natural killer cell triggering receptor)
- ATF7IP (activating transcription factor 7 interacting protein)
- PTBP3 (polypyrimidine tract binding protein 3)
- RSU1 (Ras suppressor protein 1)
- KPNB1 (karyopherin subunit beta 1)
- NCOR1 (nuclear receptor corepressor 1)
- CUX1 (cut like homeobox 1)
- NXN (nucleoredoxin)
- KIF13A (kinesin family member 13A)
- KIF18B (kinesin family member 18B)
- PHIP (PHIP subunit of CUL4-Ring ligase complex)
- NUCKS1 (nuclear casein kinase and cyclin dependent kinase substrate 1)
- STRN (striatin)
- BCAR3 (BCAR3 adaptor protein, NSP family member)
- PPP2R5E (protein phosphatase 2 regulatory subunit B'epsilon)
- ZC3H12C (zinc finger CCCH-type containing 12C)
- TUBB (tubulin beta class I)
- PDSS2 (decaprenyl diphosphate synthase subunit 2)
- HIBADH (3-hydroxyisobutyrate dehydrogenase)
- PCNX1 (pecanex 1)
- POT1 (protection of telomeres 1)
- LOC112694756 (uncharaterized LOC112694756)
- TUBA1C (tubulin alpha 1c)
- EXOC6B (exocyst complex component 6B)
- IMMP2L (inner mitochondrial membrane peptidase subunit 2)
- PREPL (prolyl endopeptidase like)
- R3HDM1 (R3H domain containing 1)
- GOLT1B (golgi transport 1B)
- IGF1R (insulin like growth factor 1 receptor)
- RCOR1 (REST corepressor 1)
- SKP1 (S-phase kinase associated protein 1)
- GPC6 (glypican 6)
- CLASP2 (cytoplasmic linker associated protein 2)
- PPP2R5C (protein phosphatase 2 regulatory subunit B'gamma)
- GCC2 (GRIP and coiled-coil domain containing 2)
- SENP5 (SUMO specific peptidase 5)
- CDKAL1 (CDKAL1 threonylcarbamoyladenosine tRNA methylthiotransferase)
- TOP2B (DNA topoisomerase II beta)
- MNAT1 (MNAT1 component of CDK activating kinase)
- ZNF33A (zinc finger protein 33A)
- DHX29 (DExH-box helicase 29)
- MARCHF6 (membrane associated ring-CH-type finger 6)
- MAPKAP1 (MAPK associated protein 1)
- USP15 (ubiquitin specific peptidase 15)
- ZNF680 (zinc finger protein 680)
- GLG1 (golgi glycoprotein 1)
- YTHDC2 (YTH N6-methyladenosine RNA binding protein C2)
- WDR26 (WD repeat domain 26)
- CAPRIN1 (cell cycle associated protein 1)
- CEP95 (centrosomal protein 95)

Gene set: vincristine_SW 1271
vincristine perturbation in SW 1271 cell line (Tahoe Therapeutics)
